LJP006 HCC515 24H-Y-39983-10
Homo sapiens, Enrichr library LINCS L1000 Chem Pert

Set type: genes differentially expressed after treatment with a drug or compound
Resource: https://clue.io/

Up-regulated or higher (37):
- WFDC2 (WAP four-disulfide core domain 2)
- CEACAM5 (CEA cell adhesion molecule 5)
- PROM1 (prominin 1)
- TFPI2 (tissue factor pathway inhibitor 2)
- HLA-DPB1 (major histocompatibility complex, class II, DP beta 1)
- ANXA1 (annexin A1)
- ARHGAP29 (Rho GTPase activating protein 29)
- DSP (desmoplakin)
- CPE (carboxypeptidase E)
- LYZ (lysozyme)
- AHR (aryl hydrocarbon receptor)
- HSPA1A (heat shock protein family A (Hsp70) member 1A)
- GREM1 (gremlin 1, DAN family BMP antagonist)
- IGKV1-5 (immunoglobulin kappa variable 1-5)
- CCL19 (C-C motif chemokine ligand 19)
- CA2 (carbonic anhydrase 2)
- FHL1 (four and a half LIM domains 1)
- COL15A1 (collagen type XV alpha 1 chain)
- CD52 (CD52 molecule)
- EPB41L3 (erythrocyte membrane protein band 4.1 like 3)
- TSC22D3 (TSC22 domain family member 3)
- FAM13A (family with sequence similarity 13 member A)
- ASPH (aspartate beta-hydroxylase)
- A2M (alpha-2-macroglobulin)
- PACSIN3 (protein kinase C and casein kinase substrate in neurons 3)
- KRT8 (keratin 8)
- SST (somatostatin)
- IGKV4-1 (immunoglobulin kappa variable 4-1)
- HLA-DPA1 (major histocompatibility complex, class II, DP alpha 1)
- PPP1R3C (protein phosphatase 1 regulatory subunit 3C)
- GUCY1A1 (guanylate cyclase 1 soluble subunit alpha 1)
- PDGFC (platelet derived growth factor C)
- ATP2B1 (ATPase plasma membrane Ca2+ transporting 1)
- NDRG1 (N-myc downstream regulated 1)
- KCTD12 (potassium channel tetramerization domain containing 12)
- SFRP4 (secreted frizzled related protein 4)
- NID2 (nidogen 2)

Down-regulated or lower (38):
AGTR1, UBE2S, IGFBP4, LTBP1, CENPU, PRAME, PRKAR2B, IL13RA2, ITGB5, EPHB2, GGH, CXCL14, RGS2, PLK1, MS4A3, HP, PLAUR, RUBCNL, NFATC3, LAPTM4B, PTX3, RBM34, TLR4, CD24, TOMM20,
IGSF3, AUTS2, FOSL1, HAL, LYPD1, DLGAP5, ARG1, ANXA3, CA12, DKK1, TCN1, IGFBP2, KPNA2
